Peretinoin_NCI-H2122
Homo sapiens, Harmonizome dataset Tahoe Therapeutics Tahoe 100M Perturbation Atlas

Peretinoin perturbation in NCI-H2122 cell line (Tahoe Therapeutics)

Set type: drug perturbation
Association: gene-drug perturbation associations by differential expression of gene following drug perturbation
Measurement: gene expression by RNA-seq

Increased expression (100):
SAMD4A, KRT17, FN1, NDRG1, HERC4, BACE2, UBE2H, AKAP13, ERRFI1, NPTN, TSC22D2, HIVEP2, DSCAM, ESYT2, PAG1, TCF7L2, CEACAM5, FMNL2, LIMCH1, PLEC, CEMIP, SLTM, ITGA2, ITPRID2, ASAP2,
EZR, FLNB, SVIL, PTPN12, DSPP, GALNT2, PTK2, CD46, PTPRM, ZNF292, PJA2, QSOX1, CTNNA1, CELSR1, HOOK2, DSG2, KLF6, NCOR2, RHOB, PPARD, DUSP10, IGFBP5, EPS8, MARCHF7, KDM3A,
TAOK3, SPNS2, SLIT2, NCKAP1, HSPA8, ATP2C2, YTHDC1, MCTP2, LMO7, TACSTD2, ITPR3, ETNK1, PHC2, WWC2, ERC2, GPRC5A, KMT2E, FAT1, SPTLC1, CNOT2, ITGB1, MAP4K3, ERC1, IFRD1, FOXK1,
IQGAP1, ABHD17C, ATOSA, PTGES3, KRT18, FNDC3A, MAGI2, SYNCRIP, CEACAM6, NSD3, ZMYND8, CXXC1, ASXL1, DAAM1, MXD1, CD59, SRRM2, TIAL1, CBFA2T2, TJP2, PTTG1IP, KPNA1, DCBLD2, GMDS, ZNF544

Decreased expression (100):
VIM, TXNRD1, PARD3, SPAG9, GAPDH, FNDC3B, LSAMP, IFIT2, KYNU, IGF2BP2, ZC3HAV1, NAMPT, ENO1, MAP4K4, MORF4L2, RNF145, GPC6, HSP90B1, EGR1, INHBA, CHD1, RIGI, STC1, B2M, TMSB10,
SYNE2, ADAMTS6, MAST4, MSN, HNRNPU, COL6A3, ISG15, IFIT3, MT2A, SQSTM1, QKI, SOD2, MDM2, LDHA, MAP3K20, ZKSCAN1, NBAS, FNIP1, RPL28, RACK1, FAF1, ZXDC, HLA-B, TJP1, ZBTB20,
RPL12, SMYD3, RPLP2, GLG1, ARHGEF12, WDFY2, ASPH, RPS16, LUC7L3, EIF4G2, CANX, ERO1A, UAP1, MATR3, AK1, SLC4A7, PATJ, DOCK4, CDC42BPA, VMP1, PLAUR, RBPJ, ZCCHC7, MYO10, NT5C3A,
RAD51B, AKAP12, FTL, EGFR, CSDE1, WDR43, MED13L, CHD9, NEDD4L, MACF1, SBNO1, MYO1E, RABGAP1L, MYCBP2, CDH13, KMT2C, PABPC1, AFF1, CYRIB, BRWD1, MTDH, ARF4, DNAJC5, HUWE1, TNFAIP8
